CPC019 HA1E 6H-BRD-K49553303-10.0
Homo sapiens, Enrichr library LINCS L1000 Chem Pert

Set type: genes differentially expressed after treatment with a drug or compound
Resource: https://clue.io/

Up-regulated or higher (44):
- ACTB (actin beta)
- ANO10 (anoctamin 10)
- APMAP (adipocyte plasma membrane associated protein)
- ARFRP1 (ARF related protein 1)
- ARHGAP28 (Rho GTPase activating protein 28)
- ARID4B (AT-rich interaction domain 4B)
- CA12 (carbonic anhydrase 12)
- CALU (calumenin)
- CBFA2T2 (CBFA2/RUNX1 partner transcriptional co-repressor 2)
- CCNH (cyclin H)
- CD207 (CD207 molecule)
- CIRBP (cold inducible RNA binding protein)
- CISD1 (CDGSH iron sulfur domain 1)
- CLCN7 (Cl-/H+ antiporter 7)
- CLEC4A (C-type lectin domain family 4 member A)
- CSF2RA (colony stimulating factor 2 receptor subunit alpha)
- CTAG2 (cancer/testis antigen 2)
- DSG2 (desmoglein 2)
- EPB41L1 (erythrocyte membrane protein band 4.1 like 1)
- FERMT2 (FERM domain containing kindlin 2)
- HNRNPA3 (heterogeneous nuclear ribonucleoprotein A3)
- IL16 (interleukin 16)
- INHBE (inhibin subunit beta E)
- IRF5 (interferon regulatory factor 5)
- JUN (Jun proto-oncogene, AP-1 transcription factor subunit)
- KBTBD2 (kelch repeat and BTB domain containing 2)
- KCND3 (potassium voltage-gated channel subfamily D member 3)
- KLF3-AS1 (KLF3 antisense RNA 1)
- MAP2K2 (mitogen-activated protein kinase kinase 2)
- MEIS3P1 (Meis homeobox 3 pseudogene 1)
- MICALL1 (MICAL like 1)
- MNAT1 (MNAT1 component of CDK activating kinase)
- MTMR7 (myotubularin related protein 7)
- NBR1 (NBR1 autophagy cargo receptor)
- NCR3 (natural cytotoxicity triggering receptor 3)
- NOTCH1 (notch receptor 1)
- NRP1 (neuropilin 1)
- OLFML2B (olfactomedin like 2B)
- PLEKHH3 (pleckstrin homology, MyTH4 and FERM domain containing H3)
- SNHG20 (small nucleolar RNA host gene 20)
- TM4SF1 (transmembrane 4 L six family member 1)
- TM9SF3 (transmembrane 9 superfamily member 3)
- VIPAS39 (VPS33B interacting protein, apical-basolateral polarity regulator, spe-39 homolog)
- YIPF1 (Yip1 domain family member 1)

Down-regulated or lower (30):
- ZWILCH (zwilch kinetochore protein)
- ATXN7L1 (ataxin 7 like 1)
- CGRRF1 (cell growth regulator with ring finger domain 1)
- ZWINT (ZW10 interacting kinetochore protein)
- CEP85 (centrosomal protein 85)
- ZNF783 (zinc finger protein 783)
- ASMT (acetylserotonin O-methyltransferase)
- ZNHIT6 (zinc finger HIT-type containing 6)
- BCR (BCR activator of RhoGEF and GTPase)
- HEMK1 (HemK methyltransferase 1, mitochondrial release factors N(5)-glutamine)
- ZSWIM1 (zinc finger SWIM-type containing 1)
- COL8A1 (collagen type VIII alpha 1 chain)
- RAB11FIP2 (RAB11 family interacting protein 2)
- HHEX (hematopoietically expressed homeobox)
- NR2E3 (nuclear receptor subfamily 2 group E member 3)
- ZSCAN18 (zinc finger and SCAN domain containing 18)
- PVR (PVR cell adhesion molecule)
- ATG3 (autophagy related 3)
- IL1R1 (interleukin 1 receptor type 1)
- ZSCAN5A (zinc finger and SCAN domain containing 5A)
- LBP (lipopolysaccharide binding protein)
- MGRN1 (mahogunin ring finger 1)
- CACNG5 (calcium voltage-gated channel auxiliary subunit gamma 5)
- ZNF79 (zinc finger protein 79)
- CACNG4 (calcium voltage-gated channel auxiliary subunit gamma 4)
- CACNB1 (calcium voltage-gated channel auxiliary subunit beta 1)
- OR1D2 (olfactory receptor family 1 subfamily D member 2)
- PXN (paxillin)
- BTBD7 (BTB domain containing 7)
- ZNHIT2 (zinc finger HIT-type containing 2)
